Gene set: GSE179002_0_v_7_caprin1_mouse
Species: Mus musculus (genes given as human orthologs)
Database: Harmonizome dataset RummaGEO Gene Perturbation Signatures
Description: rna seq wt 4h rep embryonic stem cells (escs) alpha amanitin time escs vs rna seq caprin1 ko clone 4h rep 1 embryonic stem cells (escs) alpha amanitin time caprin escs (RummaGEO, )
Study: GSE179002
Link: https://rummageo.com/term-search?q=GSE179002
Set type: gene perturbation
Association: gene-gene perturbation associations by differential expression of genes across RNA-seq samples from NCBI GEO
Measurement: gene expression by RNA-seq

Increased expression (804):
MPZL2, HEATR5A, MICAL2, PTTG1IP, RAD23B, HNRNPA3, CLGN, DIS3L, MPHOSPH10, ATP6V1D, IDH1, MANF, LPGAT1, YIPF6, GCNT1, CRIM1, RAB1A, PARP9, CALU, LAMC1, CTTN, POU5F1, LEFTY2, NFIA, LIF,
SNX4, FKBP15, POGLUT3, AGA, RBM25, SNX9, IKBKE, GASK1B, HNRNPF, SMARCA2, HDLBP, RYBP, DAZL, RASGRF2, NT5DC3, KRCC1, RAD17, THBD, KLKB1, HTRA1, C1orf116, MYO5B, KCNE4, FAP, GGNBP2,
RSAD2, ABCA5, XPO1, EIF2S2, ZFP42, VAMP8, CD9, AZIN1, IL33, PRSS35, ARCN1, SYNCRIP, RNF17, SYNJ1, MTMR2, ARL8B, TMEM87A, CALB1, PHF3, TFPI, SLC25A40, DNMT3L, CD164, NSUN2, MGLL,
OS9, ARFIP1, SUMF1, MAP3K5, OSTF1, RHOA, TNPO3, PPIG, PTPN3, CALM1, NCOA3, TMCO1, LRPPRC, HSP90B1, DDAH1, FGF7, PIK3AP1, PITPNA, FBXO15, HNRNPAB, SNX13, PABPC4, SCAF4, LRRC27, CYB5R1,
TBC1D31, IGF2BP1, ABCB7, BCAP31, EPS8, MICU1, MAP7, ARL1, NUFIP2, WDFY1, ERP44, C11orf52, TMOD3, RNASEK, RAB33B, ARPC3, CDIPT, COL27A1, PDPN, MAX, CREB3L2, IL13RA1, GPX3, TRPT1, KIF5B,
COPZ2, RBIS, SFXN1, SDF4, COPB2, CUL5, ROCK1, PPFIBP2, USP16, DNM2, AP3S1, HMOX1, PITPNB, DAP, NID1, SLC33A1, PIAS2, TAF7, HSPA5, MRPL42, ZSCAN10, VPS26A, RAB7A, ATP6AP2, FKBP2,
RAC1, THOC1, LIFR, HYCC2, MYO1C, TMEM106B, CFAP69, TIMP2, XAF1, HTATIP2, MVP, FMR1, TOR1AIP2, IFRD1, EXOC6, ADH7, CHN2, SLC30A7, TMX3, RAB3A, ASAH1, ARL8A, YWHAH, MMUT, UBAP2L,
GNAZ, PMEPA1, MTRES1, SMARCA5, MAN2B2, EVI5, MCFD2, LMO7, LRRC59, PCDH19, SERP1, CLMP, CCNC, GARS1, TMED7, ERLIN1, CHMP2B, MTHFD2, RALBP1, NIBAN1, LATS1, EBP, CCDC6, TARS1, DDX23,
ATP6V1G1, HNF1B, TWF1, PDHA1, UBE4A, DDX3X, WASHC2C, LRP2, STX7, FOXN2, SLCO2A1, IARS1, OGFRL1, UBXN2A, GNPNAT1, B4GALT6, DHRS3, SLC13A5, EBF1, TMEM144, ABHD5, NPFFR1, ARF4, WTAP, WFS1,
RNF19B, SERPINF1, UFM1, BAG1, RRBP1, DBF4, LACTB2, MYLK4, CRLS1, SAMD9L, FERRY3, FRMPD1, SLC14A1, HKDC1, RAP1B, ELOVL6, DNAJC1, SUCLA2, GORASP2, L1TD1, SPRYD7, CUL4B, VEGFA, FNIP1, ZZEF1,
SERBP1, RPL5, CMPK1, PDE8A, LGALS3BP, RTP4, MIS18BP1, TERF1, TGFBR2, PPP1R16B, B3GALNT1, SOX7, JDP2, NARS1, MIMS1, NFATC2IP, ZNF449, CA2, CCK, DTX3L, GPX2, CTSB, ACTR2, ELOA, CLCN5,
COLGALT1, NUS1, EPHA2, SELENOF, SGPL1, GGTA1, ALDH1L2, GAS2L3, PAPOLA, DIDO1, BGN, RAB31, TRAPPC8, CCDC93, ASXL2, RFC1, RGS4, GOLGA3, PSPH, TMEM9B, HNRNPUL2, CALR, DNAJB9, LMAN1, MTRR,
CCPG1, SETD3, RBM47, RPL21, TRAF3IP2, SLC39A13, DEGS1, RAB8A, SLC38A7, RAPH1, NUCLEOLIN, FAM3C, LGALS4, TINAGL1, TNFRSF21, SGPP1, DNAJC21, OXR1, ISLR2, TRPM6, GCSH, SHTN1, CARNMT1, DLC1, SARS1,
LGALS9, FRK, CTNNA1, VMA21, NOSTRIN, LRRC8C, TRIP11, BCLAF1, FGF10, RAI14, MFN1, CCNE2, DNAJB14, EIF4G1, SLX1A, CAPN1, ATP1B1, CPEB4, B2M, DENND2C, P3H3, SLC35A3, SLC3A2, SNAP29, GTF2H1,
TBC1D8B, PFKFB2, HNRNPDL, PCGF5, UGDH, DBT, FECH, SEC62, APMAP, ATP13A3, PSAP, DKC1, DNTTIP2, TMEM139, LRIG1, KMT5A, GADD45G, RNF111, PDIA4, LARP4, TOP1, RASSF8, GSPT1, BHLHE41, MIA3,
ERCC4, GBA1, IFI27L2, SALL4, PDP2, TMED2, SASH1, PPT1, GHRL, CA5A, STAT1, SAMTOR, FOLR1, SLC7A6, SC5D, APOB, TIMP3, ARHGAP29, MPHOSPH6, FIG4, PLEKHH2, DDX46, ST3GAL6, PCF11, HYOU1,
TMC5, BST1, GRIA1, ICMT, NFE2L2, SMC5, TRAPPC6B, RCN1, PPM1H, FAM120A, LTBP3, IMPDH1, SORD, NDUFS6, ISG15, MEP1B, SLC7A5, TTC39B, REEP5, DNAJC25, TAMALIN, ABCD3, DDRGK1, PECAM1, LAP3,
MGAT2, HIF1A, PNPT1, CCNYL1, ERLEC1, ERO1B, SLC38A1, PDGFRA, SLC9A6, VPS8, RPL27A, HSPD1, DSE, CUBN, HM13, USP45, PHKG1, BDP1, SLMAP, DNAJC10, HNRNPC, TTC13, GCC2, IER3IP1, KLF10,
KLF9, STOX2, CCDC127, CAPN7, AKAP8, CTSA, PAK2, GNS, SHISA5, FTH1, CEMIP, SNX30, STARD4, ACADL, PET117, COCH, YME1L1, BICC1, UBXN8, CEBPG, OGDH, KCNK6, PPAT, VPS35, RNF6,
IFIH1, ZMPSTE24, JADE1, CYP20A1, LGALS8, KCNK1, ANXA4, COL6A3, NOP14, PDIA3, ZNF800, DUSP23, BMP6, ELL2, EIF3A, DRAM1, BLTP3B, CKAP2L, ADAM19, CEPT1, CLN8, IRAK4, ATF6, RPS6KA4, UXS1,
PRKCA, MME, MYO1D, PRLR, PGM1, PI4K2B, PTPRA, CHAC1, CCNB1IP1, ACADM, RAB2A, TENT4B, GDF9, EPB41L3, PRKX, GPD2, XPNPEP1, ABCC5, SFRP5, YES1, SRP19, HMMR, MGST3, ATP6AP1, GLUD1,
SFR1, SLC39A14, SLTM, GPAT3, ADAMTS9, ESYT2, SSR3, NIBAN2, TEAD4, RPN1, CXCL16, CSGALNACT2, BMPER, CCDC47, TAF7L, TLR3, MORF4L2, MFAP5, AKT1S1, SNX2, EEA1, FABP3, SMC6, PTPN22, PLOD3,
ECHDC2, ANKRD12, CTXND1, ELF3, KIDINS220, ZC3HAV1, CARS1, RENBP, RIGI, SAP18, IGIP, TM9SF3, ANKRD13A, PTPRM, CAMLG, PURA, PRKAA2, SLC25A32, TMF1, IBTK, NUCB1, API5, ABI1, UBE2Q2, DDX10,
SEL1L, SUCLG2, SEC11C, PFN1, ANO6, OSTN, USO1, SEC63, MYO7A, MINDY2, CD63, DSEL, TEX2, DNAJB11, MESD, NPTN, MTUS2, SLC6A8, PRKAR2A, DPEP1, SLC7A1, RETREG1, ABCC1, BST2, TFCP2L1,
CSGALNACT1, EEF1E1, CHST15, CRELD2, FAM217B, ODR4, RLIM, ALDH18A1, FAR1, SNX25, UPF2, PRR13, CPD, PTBP3, IKBIP, S100A10, CPOX, DOCK10, USP18, PRAF2, LETM1, TMSB10, MAP4, SYNE1, NAMPT,
RAB21, ANKRD44, LYN, TKT, ADAM10, SEC23A, M6PR, TXNDC17, OSTM1, SLC44A3, BAG2, LGMN, OSBPL9, RPL30, SELENOW, NR2C1, KLB, CA8, KTN1, RBBP6, BMAL1, IRF7, CCDC186, ITPR2, MFSD1,
ASCC3, DNMT3B, XPOT, TNFSF12, DAB2, ATP6V1H, TMEM120B, COL6A2, RIPK1, BRWD3, UGCG, S100A16, HSD17B12, PROS1, PTGER4, HSPA9, SPP1, SLCO4C1, PDIA5, HNRNPA2B1, CRYAB, NRG1, TSLIG3A, PTGDS, RAB5C,
GSN, LRATD1, SH3D19, JAM2, GFPT1, GNPTAB, DPP4, CLTB, ARHGEF5, RPP25, RPS26, CFDP1, CCNA2, SLC10A7, PABPC1, FAM50A, MIA2, DKK1, ICOSLG, SSR1, YTHDC1, CEP83, ALG5, HNRNPD, CWC22,
NFAM1, ZIC3, WASHC4, UBQLN1, SCEL, CANX, CHMP4B, F2R, NUPR1, SLC39A8, RNASE4, NEK7, PARP12, PGM3, FAM114A1, PDZK1, MMGT1, PARP14, COL13A1, CCDC66, DPPA2, CHST12, RPS24, WWC2, GNAI2,
EOMES, EIF2AK2, SLC35B4, CARMIL1, MAN1A2, ATF5, GNG10, GLIPR1, AMOTL2, LMNA, PXK, SACM1L, LRPAP1, TOR3A, HNRNPH2, EPRS1, KRR1, RPL23, PRELP, DNAJC13, FLVCR1, LIPG, PACSIN2, IL33R, TMEM167B,
TADA2B, SNX7, MTDH, HERC4, LPAR1, WASHC5, NUCB2, SSX2IP, STARD8, ZFP91, SLC35G1, SLC39A2, HK2, FKBP14, ERGIC2, AKAP12, SOD2, HLTF, ARPC2, ATP6V1A, ANXA7, CTCFL, CR1L, PKN1, USP48,
FGF1, USP8, ACADSB, KLHL31, VTI1A, ADGRG5, FUBP3, IDH3A, NRN1, SRSF5, LAMP1, NLN, RBM17, SLC20A1, TMEM68, GDAP2, SPTLC2, RABEP1, PLAUR, LIMA1, GXYLT1, PLEKHA1, TSPAN18, BAG5, ATP6V1C1,
TNK2, CCL5, TMEM72, TMEM45A

Decreased expression (930):
ABAT, ABCA2, ABCA7, ABHD4, ABTB2, ACAD11, ACTG1, ACTL6A, ACVR2B, ADAMTS15, ADAMTS7, ADAMTSL4, ADCY1, ADCY2, ADCY8, ADGRA3, ADGRB1, ADGRB2, ADGRL1, ADGRL3, ADH5, ADRA1D, ADRB3, ADSL, AFAP1L1,
AFF2, AGAP1, AGAP2, AGGF1, AGRN, AHNAK2, AHR, AJUBA, ALAD, ALDH1A2, ALDH4A1, ALOX5, ALX1, ALX3, AMIGO2, ANAPC2, ANGPT1, ANKRD10, ANKRD6, ANTKMT, AP1S3, APBB3, APCDD1, ARAP3, ARC,
ARHGAP19, ARHGAP20, ARHGAP28, ARHGAP35, ARHGEF10L, ARHGEF4, ARHGEF40, ARHGEF7, ARID1A, ARID1B, ARID3A, ARID3B, ARID4B, ARL2, ARL4C, ARMCX2, ARPC1A, ARRB1, ARVCF, ASAP3, ASPG, ASPNAT, ASTN1, ATP13A2, ATP5F1E,
ATP6V0E2, ATP8B2, ATXN1L, ATXN7L2, ATXN7L3, AUTS2, AXIN2, B4GALNT4, BAG6, BAHCC1, BAIAP2, BAMBI, BAP1, BBC3, BBX, BCAM, BCAR1, BCKDHA, BCL2L11, BCL9, BCOR, BICDL1, BMP4, BMP7, BOK,
BTBD2, BTBD9, BTG2, BTLA, BUB3, C11orf96, C14orf132, C1orf159, C1orf198, C1orf226, C2CD3, C5orf15, CA14, CA3, CABLES1, CABP1, CACNA1A, CACNA1B, CACNA1H, CACNG4, CADM4, CADPS, CALCOCO1, CALCR, CAMK1G,
CAMSAP1, CAND2, CARD10, CASP3, CBARP, CBX2, CBX7, CCDC136, CCDC8, CCDC97, CCKBR, CCM2, CCNG2, CD74, CDC20, CDC42EP1, CDCA4, CDCA7, CDH24, CDH8, CDK4, CDKN1C, CDKN2AIP, CDON, CDS2,
CELSR2, CENPT, CEP68, CERCAM, CHCHD2, CHKA, CHRD, CHST1, CIC, CIRBP, CLDN3, CLDN4, CLPB, CLSTN3, CNIH2, CNP, COL11A1, COL14A1, COL18A1, COL22A1, COL26A1, COPG2, COPS8, CORO7, COX6B2,
CPSF1, CPT1C, CPZ, CREB5, CROCC, CSAD, CSNK1D, CSNK1E, CSRNP1, CSTPP1, CTBP1, CTC1, CTNNAL1, CTNNB1, CUEDC1, CUX2, CXorf58, CXXC5, CYFIP2, CYP26B1, CYP39A1, DAB2IP, DACH1, DACT1, DAG1,
DAPK3, DCAF15, DCAF4, DCAF7, DCAF8, DCAKD, DCHS1, DCLK2, DDAH2, DDC, DDIT4, DDR1, DDX39B, DDX56, DENND11, DENND2A, DHX30, DHX35, DKK2, DLK1, DLX3, DMRT1, DMRTA2, DNAJB5, DND1,
DNM1, DNMT1, DPF2, DPF3, DPYSL5, DTX3, DTYMK, DUSP22, DUSP5, DYRK1B, DYRK3, ECHS1, ECM1, EDC3, EDC4, EDIL3, EFNB3, EFS, EGR1, EI24, EIF2D, EIF3F, EIF4H, EIF6, ENDOV,
ENO3, ENSA, EPB41, EPB41L5, EPHB4, EPN3, EPOR, EPPK1, EPYC, ERAL1, ERBB4, ERCC5, ERF, ERFE, ESPN, ESX1, EVL, EXOC3L4, F11R, FAM110B, FAM117A, FAM162A, FAM168A, FAM171A1, FAM171A2,
FAM181B, FAM216A, FAM53C, FBF1, FBXL12, FBXL20, FBXW4, FBXW9, FCHO1, FCSK, FGD1, FGFRL1, FIGN, FIGNL2, FLNC, FLYWCH1, FOS, FOSL2, FOXD1, FOXP4, FRAS1, FREM1, FREM2, FRMD8, FSD1,
FXR2, FXYD6, FZD1, FZD10, FZD2, FZD7, GABRA3, GABRA5, GABRB3, GABRP, GAP43, GAPDH, GART, GATA2, GATA3, GBA2, GDI1, GGA3, GGT7, GINS2, GJD3, GLI1, GLI2, GLI3, GLIS2,
GNAI1, GNAQ, GNAS, GNG3, GOT1L1, GPC1, GPC2, GPC3, GPR137C, GPRASP1, GPRASP2, GPRC5C, GPRIN1, GPSM1, GREB1, GRHL2, GRHPR, GRIA4, GRIK5, GRIP1, GRK6, GRM7, GRWD1, GSE1, GSTT1,
GSTZ1, GTF2I, GTF2IRD1, H1-10, H2AZ2, H3-4, HAGHL, HAP1, HAPLN1, HDAC6, HEATR6, HHIP, HIF1AN, HIF3A, HIP1, HIVEP3, HMBOX1, HMG20B, HMGB2, HMGXB4, HMX3, HOXA2, HP1BP3, HROB, HSD11B2,
HSPA2, HSPB1, HYAL1, HYAL2, ID3, IER2, IER5L, IFITM5, IFT172, IGDCC3, IGF2, IGFBP2, IGFBP4, IGFBP5, IGSF9, IMPDH2, INAFM1, ING4, INPP4A, INTS7, IP6K2, IRF2BP2, IRS2, IRX3, ISL1,
ITM2A, JAG2, JPT1, JUN, KANK1, KANSL1, KANSL2, KANSL3, KCNA1, KCNC3, KCNQ3, KCNV1, KCTD15, KDM1A, KDM2A, KDM4A, KDM5B, KDM6B, KIAA1671, KIAA1958, KIF21B, KIF7, KIRREL1, KLC3, KLHDC8B,
KLHL23, KPNA2, KPTN, KRT18, KRT19, KRT7, KRT8, L1CAM, LAMA5, LAPTM4B, LBR, LDB1, LFNG, LGR4, LIMD2, LIX1, LLGL1, LMAN2L, LMBR1L, LMNB2, LMTK3, LOC728392, LPIN2, LRFN4, LRP4,
LRRC28, LRRC3, LRRC41, LRRC42, LRRN1, LRRTM1, LRWD1, LTBP4, LUZP1, LZTS2, MADCAM1, MAEA, MAFB, MAGED2, MAGEL2, MAML1, MAP1S, MAP3K15, MAP4K1, MAPK12, MAPK8IP1, MAPK8IP3, MAPKAPK2, MARCHF11, MARCKSL1,
MARF1, MBNL3, MBTD1, MC2R, MCC, MCRIP1, MCTP1, MDK, MED22, MEGF6, MEGF8, MEIOC, MEST, METRN, METTL26, MEX3B, MFAP2, MGAT4B, MGAT5B, MGRN1, MIDEAS, MIDN, MIF, MKNK2, MKRN3,
MLLT3, MMP11, MMS19, MPND, MPP2, MPZL1, MRPL33, MSI1, MSI2, MSX1, MSX2, MTA1, MTCH1, MTMR14, MTSS2, MYL6B, MYRF, NAA35, NACAD, NALCN, NALF1, NCAPD2, NCK2, NCKAP5L, NDN,
NDUFA7, NECTIN3, NFATC4, NFIL3, NFKBIA, NFKBIE, NINL, NIPSNAP1, NISCH, NKD1, NKX2-1, NKX2-5, NMRAL1, NNAT, NOL4L, NOTCH2, NOTCH3, NR2F1, NR2F2, NR2F6, NRBP1, NREP, NT5DC2, NTMT1, NTRK3,
NTS, NUDT18, NUMA1, NUMBL, NUP133, NUP188, NUP210, NXPH1, OAZ2, OGFR, ORAI1, PADI2, PALD1, PARD3B, PARM1, PATZ1, PBX2, PCBP4, PCDH17, PCDHA10, PCDHA5, PCDHGC4, PCLAF, PDE7A, PDGFB,
PDP1, PDXP, PEBP1, PEG10, PELI1, PELI2, PEX19, PFKM, PGAM1, PGGHG, PHACTR2, PHC2, PHETA1, PHKB, PHLDA2, PHLDA3, PIDD1, PIK3C2B, PIK3IP1, PIK3R3, PIN1, PKDCC, PKM, PLCG1, PLEKHA2,
PLEKHA7, PLEKHG2, PLPPR3, PLPPR5, PLTP, PLXNA2, PLXNA3, PLXNB1, PNRC1, PODXL, POGZ, POLR1C, POLR2D, PPCDC, PPIA, PPL, PPP1CA, PPP1R16A, PPP1R9A, PPP2R2B, PPP4C, PRAG1, PRDM6, PRICKLE1, PRKD2,
PRMT2IP, PROM1, PRPF40B, PRPSAP2, PRR11, PRR12, PRR33, PRR7, PRRC2A, PRRC2B, PRTG, PSMB3, PSMB4, PSMG3, PSRC1, PTCH1, PTK7, PTPA, PTPRD, PTPRF, PTPRS, PTPRT, PTPRU, PTRH2, PXN,
PYGO2, R3HDM4, RAB38, RACK1, RAI2, RALY, RANBP3, RARA, RASGEF1B, RASL10B, RASSF10, RBCK1, RBM5, RBMXL2, RDH10, REC8, REEP1, REEP2, RELB, RETREG3, REXO2, RFC3, RFC4, RFLNA, RFX3,
RFX5, RGL2, RGMA, RGMB, RGS12, RHBDF1, RHOB, RIMKLB, RNASE12, RND2, RNF114, RNF144A, RNF145, RNF187, RNF38, RNF43, RNF44, RNH1, ROBO2, ROR2, RPL18, RPL19, RPL22L1, RPL27, RPL34,
RPL35, RPL9, RPP25L, RPRM, RPS14, RPS2, RPS20, RPS27A, RPS5, RPS6, RPS9, RRAD, RTN2, RUVBL2, S1PR2, SAMD14, SBF1, SBK1, SBSN, SCAMP5, SCAND1, SCMH1, SCN3B, SCRIB, SCRN2,
SCT, SDK1, SEMA3B, SEMA6A, SEMA6C, SEPTIN9, SERINC5, SFRP1, SGCE, SGSM2, SH2B1, SH3BGR, SH3BP4, SH3BP5L, SHB, SHKBP1, SIDT2, SIK1, SIN3B, SIVA1, SLC12A4, SLC16A12, SLC22A17, SLC22A23, SLC25A23,
SLC2A4, SLC4A3, SLC4A8, SLC52A2, SLC5A5, SLC9A7, SLITRK2, SLITRK4, SMAD6, SMARCB1, SMARCD1, SMO, SNAP25, SNAPC2, SNRPB, SNRPG, SNRPN, SOCS7, SORL1, SORT1, SOWAHB, SOX11, SOX12, SOX13, SOX9,
SPACA6, SPAG5, SPSB4, SRCIN1, SRL, SSBP3, ST3GAL5, STAT3, STAT5B, STIM1, STK26, STK40, STMN4, STRA8, STRADA, STRIP1, STXBP4, SUFU, SUPT4H1, SUSD4, SUV39H1, SVOP, SYNGAP1, SYNGR3, SYT3,
TAF6, TBC1D14, TBC1D16, TBC1D8, TBX2, TCF3, TCF7, TCHH, TEAD3, TEF, TENM3, TENT5B, TERT, TEX14, TFAP2B, TFAP2C, TFRC, TGIF1, TGIF2, THRA, THSD4, TKFC, TLE3, TLE4, TMEM131L,
TMEM132A, TMEM132C, TMEM64, TMEM88, TMEM9, TMPRSS2, TNFRSF19, TNNT3, TOM1L2, TOX2, TOX3, TP53BP1, TPBG, TPI1, TPK1, TRABD2B, TRAF4, TRAPPC9, TRIM32, TRIP6, TRO, TRUB2, TSEN34, TSPAN3, TSPOAP1,
TSPYL1, TSPYL5, TTC3, TTYH3, TUBB, TUFT1, TXNRD2, UBE3B, UBTD2, UCK1, UCP2, ULK1, UNC119B, UNC13B, UNC5C, USF1, USP11, USP19, USP2, USP21, USP22, USP29, VANGL2, VASH1, VEZF1,
VEZT, VGLL4, VHL, VSIG10, WBP1, WDR6, WDR86, WDR90, WFIKKN1, WIZ, WNT10B, WNT5B, WNT6, WRAP53, WSCD1, XKR4, XNDC1N, XRCC1, XYLT2, YEATS2, YPEL1, ZBTB17, ZBTB47, ZBTB5, ZC3H7B,
ZC3HC1, ZCCHC18, ZCCHC3, ZFAND3, ZFHX3, ZFP36L1, ZFP90, ZFTA, ZFYVE1, ZKSCAN5, ZMIZ1, ZMYM3, ZNF202, ZNF219, ZNF362, ZNF385A, ZNF423, ZNF444, ZNF503, ZNF512, ZNF516, ZNF536, ZNF541, ZNF618, ZNF629,
ZNF687, ZNF703, ZNF821, ZNF853, ZSWIM4
